Set: AT7519_NCI-H460
Species: Homo sapiens
Database: Harmonizome dataset Tahoe Therapeutics Tahoe 100M Perturbation Atlas
Description: AT7519 perturbation in NCI-H460 cell line (Tahoe Therapeutics)
Set type: drug perturbation
Association: gene-drug perturbation associations by differential expression of gene following drug perturbation
Measurement: gene expression by RNA-seq

Increased expression (100):
PM20D1 PDE10A COL8A1 KYNU PSD3 SMOC1 ESYT2 DST SPTBN1 RAB3B PLEKHA5 EEF2 MAML3 SLC2A13 CDH11 GRAMD1B CTIF SMAD2 ELL2 FNDC3A PTPRM EEF1A1 CREB3L2 ZC3HAV1 ABL2
MGAT5 PRELID2 DGKD ZSWIM6 HSP90B1 PRKAA2 PRKN LAMA1 ASCC3 ERO1A FNIP1 NR4A3 RPH3AL NCAM1 DENND1A DISP1 HSPA8 BDNF PTEN RERE NR3C1 HDAC4 HIVEP2 ATP2B1 WWTR1
FMNL2 SCARA5 ATXN7 RSAD2 SLC44A1 INHBA DYNC1H1 FAM107B SLF1 ADARB2 PLK2 AKAP13 MBD5 KMT2E P3H2 SPTAN1 IFIT3 NEDD4L BNIP3 ATG10 COL5A2 ATP1B3 KDM6A NFAT5 ITPK1
ALPK2 GPBP1 SVIL CCDC6 NBAS CHL1 NR4A2 CRIM1 EPB41L3 MDM2 RCOR1 ZEB2 ZNF638 TENT5A DNER FAM168A IMMP2L WWOX SEPTIN9 GIGYF2 NHSL1 NT5C2 PLOD2 IFIT2 P4HA1

Decreased expression (100):
- CD55 (CD55 molecule (Cromer blood group))
- CYP1B1 (cytochrome P450 family 1 subfamily B member 1)
- TPT1 (tumor protein, translationally-controlled 1)
- TMSB10 (thymosin beta 10)
- FN1 (fibronectin 1)
- VIM (vimentin)
- GAPDH (glyceraldehyde-3-phosphate dehydrogenase)
- RPL37A (ribosomal protein L37a)
- RPS24 (ribosomal protein S24)
- TM4SF1 (transmembrane 4 L six family member 1)
- PTMA (prothymosin alpha)
- RPL26 (ribosomal protein L26)
- GDA (guanine deaminase)
- PDE4D (phosphodiesterase 4D)
- RPS12 (ribosomal protein S12)
- RPLP1 (ribosomal protein lateral stalk subunit P1)
- RPS6 (ribosomal protein S6)
- RPS3 (ribosomal protein S3)
- RPLP2 (ribosomal protein lateral stalk subunit P2)
- FTL (ferritin light chain)
- ACTG1 (actin gamma 1)
- RPL12 (ribosomal protein L12)
- TFPI2 (tissue factor pathway inhibitor 2)
- RPS8 (ribosomal protein S8)
- RPL9 (ribosomal protein L9)
- RPL31 (ribosomal protein L31)
- RPS29 (ribosomal protein S29)
- RPL35A (ribosomal protein L35a)
- RPS27A (ribosomal protein S27a)
- RPS23 (ribosomal protein S23)
- RPS21 (ribosomal protein S21)
- SLC39A8 (solute carrier family 39 member 8)
- RPLP0 (ribosomal protein lateral stalk subunit P0)
- NUCKS1 (nuclear casein kinase and cyclin dependent kinase substrate 1)
- RPL19 (ribosomal protein L19)
- RPL36A (ribosomal protein L36a)
- RPL38 (ribosomal protein L38)
- RPS19 (ribosomal protein S19)
- RPS17 (ribosomal protein S17)
- SLC7A2 (solute carrier family 7 member 2)
- AKR1C1 (aldo-keto reductase family 1 member C1)
- NAMPT (nicotinamide phosphoribosyltransferase)
- RPL34 (ribosomal protein L34)
- EIF1 (eukaryotic translation initiation factor 1)
- RBMS3 (RNA binding motif single stranded interacting protein 3)
- S100A6 (S100 calcium binding protein A6)
- TPM4 (tropomyosin 4)
- SLC7A11 (solute carrier family 7 member 11)
- ASPH (aspartate beta-hydroxylase)
- SCD (stearoyl-CoA desaturase)
- RPL7A (ribosomal protein L7a)
- RGS2 (regulator of G protein signaling 2)
- NALF1 (NALCN channel auxiliary factor 1)
- RPS14 (ribosomal protein S14)
- RPL11 (ribosomal protein L11)
- SRGN (serglycin)
- RPL23 (ribosomal protein L23)
- RPS13 (ribosomal protein S13)
- RPL13A (ribosomal protein L13a)
- RPS27 (ribosomal protein S27)
- SMYD3 (SET and MYND domain containing 3)
- MT2A (metallothionein 2A)
- TXNRD1 (thioredoxin reductase 1)
- RPL36 (ribosomal protein L36)
- IER3 (immediate early response 3)
- RPS16 (ribosomal protein S16)
- RPS25 (ribosomal protein S25)
- RPL37 (ribosomal protein L37)
- PRDX1 (peroxiredoxin 1)
- CALM2 (calmodulin 2)
- SEMA3A (semaphorin 3A)
- PDE3A (phosphodiesterase 3A)
- ADAMTS6 (ADAM metallopeptidase with thrombospondin type 1 motif 6)
- PTPN12 (protein tyrosine phosphatase non-receptor type 12)
- NRCAM (neuronal cell adhesion molecule)
- THSD4 (thrombospondin type 1 domain containing 4)
- WARS1 (tryptophanyl-tRNA synthetase 1)
- TFPI (tissue factor pathway inhibitor)
- RPL30 (ribosomal protein L30)
- AKR1C2 (aldo-keto reductase family 1 member C2)
- S100A10 (S100 calcium binding protein A10)
- ENO1 (enolase 1)
- MAP1B (microtubule associated protein 1B)
- TRIO (trio Rho guanine nucleotide exchange factor)
- TIMP1 (TIMP metallopeptidase inhibitor 1)
- SLC25A5 (solute carrier family 25 member 5)
- RPL17-C18orf32 (RPL17-C18orf32 readthrough)
- UQCRB (ubiquinol-cytochrome c reductase binding protein)
- CDH13 (cadherin 13)
- PLCB1 (phospholipase C beta 1)
- SERPINE2 (serpin family E member 2)
- RPL32 (ribosomal protein L32)
- MGST1 (microsomal glutathione S-transferase 1)
- CXCL1 (C-X-C motif chemokine ligand 1)
- RPL27 (ribosomal protein L27)
- HLA-A (major histocompatibility complex, class I, A)
- RPL35 (ribosomal protein L35)
- RSL1D1 (ribosomal L1 domain containing 1)
- RAN (RAN, member RAS oncogene family)
- SLC25A3 (solute carrier family 25 member 3)
